# AC-17-PI61_10uM

Organism: Homo sapiens
Source: Harmonizome dataset NIBR DRUG-seq U2OS MoA Box Gene Expression Profiles
Set type: drug perturbation
Association: gene-drug perturbation associations by differential expression of gene following drug perturbation
Measurement: gene expression by RNA-seq

Dose=10uM, Papaverine, Phosphodiesterase PDE10A Inhibitors targeting PDE4C, PDE10A, ENPP6 (Novartis, 4680)

Increased expression (26):
RPS14, RPL38, RPS21, RPLP1, RPL37, RPL37A, COX6A1, MT1E, RPL34, RPS27, MT2A, RPL31, RPS15A, RPS29, RPLP2, RPL27, CFAP53, NDUFB10, RPL36, TOMM5, DDIT4, NDUFAF8, NDUFB9, CCDC85B, INSL4,
RPL41

Link: https://pubchem.ncbi.nlm.nih.gov/compound/4680
